Experiment: IRF3 KD HUMAN GSE50588 CREEDSID GENE 2817 UP
Species: Homo sapiens
Database: ChEA3 benchmark signatures
Content: genes that go up after a single transcription factor is knocked out, knocked down or overexpressed (GEO study)

Genes (308):
AASDHPPT, ACKR1, ACP4, ACP5, ADAM10, ADAM19, ADAT3, ADGRB1, ADM, ADPRS, AIFM2, AIRE, ALDOC, ALOX5AP, ANKRD22, ANKRD37, APAF1, APH1A, APOBEC3B, AQP9, ARL2BP, ARMC1, ATAD2, ATP11B, ATP4A,
ATP5F1E, BABAM2, BAG4, BASP1, BATF3, BCL3, BHLHE40, BSPRY, CAMP, CARHSP1, CARM1, CASD1, CCDC167, CCL17, CCR7, CCR9, CD1C, CD1D, CD274, CD69, CD83, CD86, CDC34, CDK1, CDKN3,
CETN3, CGN, CHCHD10, CHCHD6, CHST15, CKAP2, CLDN12, CMPK1, COL5A1, COMMD5, COMT, COQ10A, CPT2, CREG1, CSE1L, CSTF1, CXCL10, CXCR4, CYBRD1, CYRIB, CYSLTR1, DBR1, DDIT4, DEPDC1B, DNAJB4,
DUSP4, DYNLL1, EEF1A2, EGR1, ELMO1, ELOA, ERH, FAM162A, FAM167A, FAM219A, FAS, FBXO2, FIGNL1, FMNL3, FNDC3A, FOS, FOXJ2, FSCN1, FUT8, FYCO1, GABARAPL2, GARRE1, GATM, GBP4, GGH,
GJB2, GPBP1, GPR146, GRPEL1, GTF3A, H2AC20, H2AC6, H2BC9, H3C10, HAT1, HAUS1, HCST, HES4, HILPDA, HINT3, HK2, HMGB2, HNRNPA1P33, HNRNPA3, HTRA2, ICAM2, ID3, IER3, IFI27, IFI44L,
IFIT3, IFITM2, IFT70A, IGFLR1, IL10, IL18, IL23R, IL32, IMPA1, ING4, INO80C, INSIG2, INTS3, ISG15, IZUMO4, JUNB, KAT6B, KBTBD7, KDM6B, KIF18A, KLF2, LAMP3, LBR, LDHA, LGALS1,
LGALSL, LGMN, LHX2, LIG4, LRRC26, LTB, LYZ, MAD2L1BP, MAL, MAP2K6, MAPK9, MARCHF5, MGMT, MID1IP1, MIR221, MIR302C, MIR586, MKNK2, MOB3A, MRPL33, MSMO1, MTFR2, MTLN, MTX2, MYLIP,
NDUFA6, NEK7, NFE2L3, NFIL3, NHLRC3, NIBAN1, NIPSNAP2, NLRP8, NPM3, NUDCD2, NUP50, NXT2, OARD1, OGFRL1, OSTCP2, P2RY10, PACSIN2, PAFAH2, PAK2, PATL1, PDCD4, PDLIM5, PDRG1, PFKFB3, PFKFB4,
PGAM4, PGF, PGK1, PGRMC1, PI4K2B, PIPSL, PIWIL4, PLAAT4, POLR1D, PPIF, PRDM1, PREPL, PRKAG2, PRR7, PRRC1, PRRT3, PRXL2C, PTRHD1, RAB11B, RAN, RANBP6, RASGRP1, REC8, RFLNB, RHOA,
RHOB, RHOH, RIMKLA, RMI1, RMI2, RNF145, RNF19A, RPL23, RSAD2, RTL8A, S100A11, SARM1, SC5D, SDC4, SEMA6A, SEPTIN11, SEPTIN7, SETMAR, SF3A3, SGPP1, SH2D2A, SIPA1L3, SIRPA, SLC16A3, SLC25A10,
SLC2A1, SLC2A5, SLC61A1, SLFN5, SMNDC1, SNF8, SNORA33, SNORA73B, SNORD16, SNX5, SORL1, SPPL3, SPRY1, ST3GAL1, STC2, STING1, TADA2A, TAGLN, TBC1D10A, TENT4B, THEMIS2, TMEM160, TMEM91, TNFSF13B, TOMM5,
TRAPPC4, TRIM35, TSPAN12, TSPAN5, TTLL4, TUBB4B, TXNIP, UBE2E2, UBE2O, UBXN2A, UGDH, UGP2, UHMK1, UPB1, USP37, VASH2, VKORC1, VPS50, WFDC2, YWHAZ, ZBTB46, ZFP36, ZNF200, ZNF205, ZNF304,
ZNF395, ZNF431, ZNF552, ZNF576, ZNF641, ZNF654, ZNF674, ZNF69
